CPC014 VCAP 24H-hts 10765-10.0
Homo sapiens, Enrichr library LINCS L1000 Chem Pert

Set type: genes differentially expressed after treatment with a drug or compound
Resource: https://clue.io/

Up-regulated or higher (99):
- CASP1 (caspase 1)
- DIPK2B (divergent protein kinase domain 2B)
- ATP5MJ (ATP synthase membrane subunit j)
- CIAO3 (cytosolic iron-sulfur assembly component 3)
- CDH10 (cadherin 10)
- NOP14-AS1 (NOP14 antisense RNA 1)
- GNPDA1 (glucosamine-6-phosphate deaminase 1)
- PLXDC1 (plexin domain containing 1)
- RPL18 (ribosomal protein L18)
- TGFBR2 (transforming growth factor beta receptor 2)
- FLNC (filamin C)
- RGS5 (regulator of G protein signaling 5)
- AKT1 (AKT serine/threonine kinase 1)
- GRIN2A (glutamate ionotropic receptor NMDA type subunit 2A)
- INPP1 (inositol polyphosphate-1-phosphatase)
- COL6A1 (collagen type VI alpha 1 chain)
- SPAG7 (sperm associated antigen 7)
- QPCTL (glutaminyl-peptide cyclotransferase like)
- CDC14B (cell division cycle 14B)
- SLC38A7 (solute carrier family 38 member 7)
- HDGFL3 (HDGF like 3)
- AK2 (adenylate kinase 2)
- RFX1 (regulatory factor X1)
- AOX1 (aldehyde oxidase 1)
- AGO2 (argonaute RISC catalytic component 2)
- DDB1 (damage specific DNA binding protein 1)
- SSTR3 (somatostatin receptor 3)
- ELF5 (E74 like ETS transcription factor 5)
- ATP2A3 (ATPase sarcoplasmic/endoplasmic reticulum Ca2+ transporting 3)
- NHLRC2 (NHL repeat containing 2)
- PRX (periaxin)
- IGFBP1 (insulin like growth factor binding protein 1)
- CBL (Cbl proto-oncogene)
- IQGAP1 (IQ motif containing GTPase activating protein 1)
- GPNMB (glycoprotein nmb)
- DCAF11 (DDB1 and CUL4 associated factor 11)
- AQP1 (aquaporin 1 (Colton blood group))
- PREPL (prolyl endopeptidase like)
- SLC22A1 (solute carrier family 22 member 1)
- PODXL (podocalyxin like)
- CPE (carboxypeptidase E)
- HSP90B1 (heat shock protein 90 beta family member 1)
- GABRA4 (gamma-aminobutyric acid type A receptor subunit alpha4)
- LHCGR (luteinizing hormone/choriogonadotropin receptor)
- KCNJ12 (potassium inwardly rectifying channel subfamily J member 12)
- EDEM2 (ER degradation enhancing alpha-mannosidase like protein 2)
- DHTKD1 (dehydrogenase E1 and transketolase domain containing 1)
- DNAH9 (dynein axonemal heavy chain 9)
- CPT1A (carnitine palmitoyltransferase 1A)
- IKBKE (inhibitor of nuclear factor kappa B kinase subunit epsilon)
- HINT1 (histidine triad nucleotide binding protein 1)
- XBP1 (X-box binding protein 1)
- PSMG1 (proteasome assembly chaperone 1)
- SOX11 (SRY-box transcription factor 11)
- PDIA6 (protein disulfide isomerase family A member 6)
- EED (embryonic ectoderm development)
- DKK3 (dickkopf Wnt signaling pathway inhibitor 3)
- RBM15B (RNA binding motif protein 15B)
- SLC3A2 (solute carrier family 3 member 2)
- PRDM5 (PR/SET domain 5)
- PLXNA1 (plexin A1)
- PTPRC (protein tyrosine phosphatase receptor type C)
- ITGB5 (integrin subunit beta 5)
- NUP85 (nucleoporin 85)
- ZBTB3 (zinc finger and BTB domain containing 3)
- FUT3 (fucosyltransferase 3 (Lewis blood group))
- ARID5B (AT-rich interaction domain 5B)
- SRC (SRC proto-oncogene, non-receptor tyrosine kinase)
- CACNA1I (calcium voltage-gated channel subunit alpha1 I)
- RPL31 (ribosomal protein L31)
- BTBD8 (BTB domain containing 8)
- EHD2 (EH domain containing 2)
- ERC2 (ELKS/RAB6-interacting/CAST family member 2)
- PSME2 (proteasome activator subunit 2)
- URI1 (URI1 prefoldin like chaperone)
- ABCF1 (ATP binding cassette subfamily F member 1)
- CACNG5 (calcium voltage-gated channel auxiliary subunit gamma 5)
- RIMS2 (regulating synaptic membrane exocytosis 2)
- ARIH2 (ariadne RBR E3 ubiquitin protein ligase 2)
- SPINK2 (serine peptidase inhibitor Kazal type 2)
- CREBZF (CREB/ATF bZIP transcription factor)
- DPM3 (dolichyl-phosphate mannosyltransferase subunit 3, regulatory)
- NCK2 (NCK adaptor protein 2)
- SYK (spleen associated tyrosine kinase)
- RFPL2 (ret finger protein like 2)
- ADCK2 (aarF domain containing kinase 2)
- FMO2 (flavin containing dimethylaniline monoxygenase 2)
- AOC2 (amine oxidase copper containing 2)
- CDKN2D (cyclin dependent kinase inhibitor 2D)
- DICER1 (dicer 1, ribonuclease III)
- IFNA2 (interferon alpha 2)
- GTF2H2B (general transcription factor IIH subunit 2B (pseudogene))
- NQO2 (N-ribosyldihydronicotinamide:quinone dehydrogenase 2)
- CERS4 (ceramide synthase 4)
- ATP2B2 (ATPase plasma membrane Ca2+ transporting 2)
- PTPRA (protein tyrosine phosphatase receptor type A)
- ENPP1 (ectonucleotide pyrophosphatase/phosphodiesterase 1)
- SIKE1 (suppressor of IKBKE 1)
- AKR1C3 (aldo-keto reductase family 1 member C3)

Down-regulated or lower (84):
YWHAH-AS1, CBFA2T2, ECEL1, MBNL2, H2BC8, IDH1, ALB, IKBKB, CACYBP, KCNJ13, TP53, ACOX1, PLS1, CEP57, FBN2, ACSL5, TAF5, DSG2, C2CD2, IFT74, AKAP9, STX4, TMPRSS11D, ATP6V0E1, CTR9,
RRN3, DNASE2, TARBP1, JPT2, THRA, APOC4, MICOS10P1, KARS1, GALR2, TCAF1, ATP5PD, CCDC144A, IGFALS, ADI1, NUP205, APOD, CDC40, MTMR7, ETS2, ACSBG1, AMZ2, ABCB6, CDS2, BCAT1, ACTL8,
AGRN, CORO1A, KCNJ14, GYS1, GPER1, HERC5, FERMT2, NR2F6, ABCC1, NUP210, FUBP1, KEAP1, GRM4, HAO1, GNB5, CHRDL1, HNRNPH2, APAF1, NOTCH1, CLCN7, CDK10, HNRNPA3, TRAPPC6A, PAFAH1B1, BRCA2,
CAPN9, PBX1, NAXD, PROS1, ARHGEF12, CTSE, ATP6V0A1, PMEPA1, GPR161
